Organism: Mus musculus
Source: Enrichr library Gene Perturbations from GEO
Set type: genes differentially expressed after knockdown, knockout, mutation or overexpression of the named gene
Resource: http://www.ncbi.nlm.nih.gov/geo/

Up-regulated or higher (292):
Ddx4 Adcy1 Cntn4 Elmod1 Hps4 Pard6g Oasl2 Nell2 Smarcd3 Cmklr2 Camk1d Ano10 Abcc4 Lbr Pck2 Napepld Spata13 Abtb2 Sel1l3 Dhdh H2-T23 Lypd1 Prodh Tshz1 Hspb3
Tnni1 Tmem114 Plch1 Ptprg Usp2 Chd7 C130081A10Rik Ldb2 Ptpn3 Cdk19 Sparc Pold2 Plekhg5 Exd1 Il11ra3 Abtb3 Zfyve21 Rmst Rbp4 Zdhhc23 Patj Cpne3 Rgs8 5830408B19Rik Tmod1
Gm17396 Sprr2h Vav3 Nxn Ngef Rbms3 1700027F06Rik Dab1 Slc30a10 Mpped1 Irx5 Plekhg4 Col4a1 3110027N22Rik Crlf2 Lrrc20 Rela Capns2 Ctso Apba2 Pcolce2 Nt5dc2 Mcm6 Slc12a7 Gtpbp6
Mcub Gsg1l Rfx5 Csrnp1 Eps8l1 Me3 Inpp5a Ptgr3 Shisal1 Usp3 Dock11 Wscd1 Tmem269 Igtp Efcab15 Plpp3 Gprc5b Rbm43 Gria1 Clmb Adgrl2 Carmil1 Rell1 Clip2 Tenm3
Col4a2 Focad Pde8b Dusp1 Fibcd1 Fig4 A930026I22Rik 2900054C01Rik Pbx3 Bmper Scarb1 Dclk3 Creb3l2 Kank2 Nrp2 Nr3c2 Col18a1 Syndig1l Cbfb Acvr2b Lypd6b Lrig1 Tspan14 Susd6 Ociad2
Mmp2 Zfp423 Flrt3 Stk32a St8sia2 Ephx1 Tent5a Ntm Tmem51 Steap2 AI503301 Mapkap1 Itfg2 Rassf8 Cnn3 Mn1 Nsmce2 Arhgap36 Mllt3 3830612M24 Kcna5 B2m Fos Tmem178 Adarb2
Trim25 Csgalnact1 Wdhd1 Actn2 Crtac1 Wipi1 Pacrg Hs3st6 Kcnh1 Nckap5 Shisa9 Dusp16 P4ha2 Reln Scn1b Lrrc36 Gm11175 Tgm2 Fhod3 Tmtc2 Decr2 Ca8 Ephb1 Fiz1 Cbln1
Syt12 6430537K16Rik Egr1 Pxn Otulinl Nkiras2 Slc10a7 Srebf1 Pmp22 Pde1b Spns2 Frmd6 Cracdl Smyd2 Slit3 Bcl6 Tox3 Smoc1 Myo16 Nek3 Phlpp1 Wdr81 Syt9 Frmd5 Mef2c
Syndig1 Cenpq 2810405F15Rik Rtn4rl1 Kdm3a Apol9b Hspa1a Adora1 Lama2 Mvp Unc5c Klf4 Fam81a Opcml Necab2 Snx24 Tmem53 Plch2 Susd4 Gnb3 Lrrn3 Zbtb45 Lxn Pwwp3b Kcnmb2
Plxnd1 Eci1 Pla2g4e Sgcd Gm9899 Gng12 Neat1 Sema5b Tdrd9 Glul 5330406M23Rik Nptx1 Rfng Scgn Gm3150 Crim1 Tgfbr3 Epha4 Gm15663 Smco4 Pcsk7 Pde8a St8sia6 1810009N02Rik Nfkbil1
Etv6 Sfmbt1 Dlgap2 Fgd5 Bclaf3 Btg2 Fat3 Slit1 Wdr6 Gm7536 Slc2a1 E230008J23Rik Lancl3 Cds1 Zdhhc4 Zfp536 Nrp1 Dab2ip Usp6nl Gab1 Sash1 Kif26b Ctnna1 Arhgap42 Cdc14b
Entrep3 Strip2 Cep83os Stac Fgf12 Lypd6 Doc2b Khdrbs3 Lrrc75a Alk Cnpy1 Ramp1 Nfe2l2 Cavin2 Irs2 Crabp1 Wscd2

Down-regulated or lower (307):
Pwwp4a, Prpsap2, Cabcoco1, Pcdhb12, Galk1, 5430427G11Rik, Kantr, Pkib, Tmem141, H3c15, Rsph4a, 2900097C17RIK, Cd99l2, Msrb2, Ckmt1, Serpina3n, Trf, Htr2c, Card10, Unc119, Sdf2l1, Gpr162, Pdia3, Npr3, H2bc13,
Tacr3, Lrp10, Gpx2, B230214O09Rik, Thumpd1, Gabrg1, Megf10, Pura, AI429214, Gdpd2, Zfp52, Pfkfb3, A930035E12RIK, Ptger4, Hmgb3, B4galt2, Cfap300, Adgre1, Sytl2, Eml1, Vasn, 4122401K19Rik, Gast, Fads1, Mal2,
Olfm3, Zfp994, Stbd1, Slc6a15, Phka1, Hpca, Ptrh1, 9230108I15Rik, Adamtsl2, G530011O06Rik, Mir425, Rac3, Klhl4, Nudt17, Hycc1, Fxyd7, Pcdhb9, Ppm1j, Spats1, Trhr, Cdh11, A330008L17Rik, Acot1, AI593442, Mmp17,
Meig1, Palmd, Shisa2, Smim45, 6720483E21Rik, Rnf227, Rangrf, Vopp1, Hs3st5, Gpx3, Igfbp5, Ly6h, Brip1os, Sec22c, Cldn34c1, Cdr1os, Sgk2, Gpr101, Slc46a1, Fam131b, Slc7a4, Hspb6, Atp7a, Cast, Nrep,
Chic1, Mmaa, Prelid3b, Abca2, Tspan6, G6pc3, Pla2g7, Stat6, Bdh2, Svopl, Rab34, Ephx2, Slc18b1, Sema4a, Cfap90, Loricrin, Myom2, Pbxip1, Lmo2, Iqck, Gadl1, Efcab10, Arxes1, Dnah7b, Slitrk1,
Plin5, Gss, Marchf4, Ccn3, BC022687, Chrna6, Rhbdd1, Higd1a, Hey1, Slco4c1, Bdnf, C1qtnf3, Adcyap1, Fgf13, Kif1a, Psat1, Sqor, 6330409D20Rik, Shisa3, Supt16, Arhgdig, Pnma3, Pradc1, Arhgef15, Fgf18,
Tmem150a, Rida, Tmem35a, Glra2, Sbspon, 9330109K16Rik, Itm2a, Hmgn5, Rhou, Chd3, Plp1, Fkbpl, Cyp7b1, Gm2897, Eya2, Pnma1, Maoa, Efnb3, Doc2a, Pdhx, Magea13, Cfap299, Hnmt, Ndrg2, Slc39a12,
Mtfp1, Abcb6, Scai, S100a11, Calr3, Erg28, BC068157, Marcks, Rnase6, Ebf4, Cdkn3, Mirlet7d, Tspyl5, H2bc21, Il18, Cdo1, Entpd3, Lrtm2, Dgka, Phf23, Fbxl6, Mvd, AK129341, Aifm3, Mbtps2,
Mtch1, Cyb5r1, Cd1d1, Ier3, Etnk1, Clstn3, Pim2, Klhl1, 2210008F06Rik, Slc10a3, 1600023N17Rik, Pdxp, Fhit, Syt7, Macrod1, Rab26, Alg13, Nxph4, Grp, Haus3, Gamt, 2410004I01Rik, Lingo3, Ift70a1, Cbln2,
Rnpep, Borcs6, LOC100504348, Gsta4, Vstm2a, H2bc4, Fxyd5, Tram1l1, Tmem63c, Matk, Slc7a3, Arrb2, Sec61a2, Xlr3b, B3galt2, Gm20081, Smim10l2a, Bnip5, Serpinb1b, Cacng3, Panct2, Samd12, Cyp4f16, Gpc5, Serpinb9,
Trpc3, Vwa5a, Gstm4, Ar, Gm7420, Agl, Abracl, Wls, Bfsp2, Aars2, Tm4sf5, Pold4, Gsap, Gm5148, Kctd12, Trp53i11, A930006K02Rik, Calcr, Spink10, Ppcs, Zfp811, Ptgr1, Zfp758, B9d1, Lipk,
Alyref2, Arhgap11a, Dhrs13, Pmfbp1, Aamp, Serpine2, Prdx3, Gria3, Phf10, Pi16, Hfe, Cdhr1, Traf3ip2, Slc29a1, Tmem181c-ps, Cd24a, 9630010G10Rik, C1qtnf4, AA388235, Cfap54, Ehbp1l1, Syngr3, Zfp783, Rab29, Ppp1r1a,
Stmnd1, Crh, Spin2c, Efna3, Ydjc, Klk1b27, 2610034E01Rik

Set: Mecp2 KO mouse GSE8720 sample 2416
Study: GSE8720
